Set: GANAB
Species: Homo sapiens
Database: Harmonizome dataset CM4AI KOLF21J CRISPRi Gene Perturbation Atlas
Description: glucosidase, alpha; neutral AB.  (NCBI Entrez Gene Database, 23193)
Set type: gene perturbation
Association: gene-gene perturbation associations by differential expression of gene A following perturbation of gene B
Measurement: gene expression by RNA-seq

Increased expression (264):
SLC26A1, LILRB3, DIRAS2, GIMAP4, ALPK2, VAMP7, C11orf87, NRROS, GCKR, CXCL2, CYP4F12, RAPSN, CABS1, PEAR1, MYBPC1, FBXL8, NPPC, SERPINA11, SLC46A3, BSND, CELF3, RSPH6A, MGAM2, BTLA, HORMAD1,
OSGIN1, F7, LCN15, STEAP4, DDX53, FGF7, PCDHGA12, BTBD19, SNAI1, OR51A4, RBP2, ZC2HC1B, MNX1, CACNG3, SERTM1, ABCA4, ITIH4, KCNIP3, OR6A2, SPDYE11, ADAT3, SETSIP, CRYGN, OR10A3, RASSF5,
CPLX1, CPLX3, LDHC, ASCL3, SCG2, FAM90A12, STYXL2, IRAG2, SLC7A13, TBC1D3L, TMEM40, MIOX, C15orf62, NDP, RNF183, RNF186, GPR85, LBHD2, SLURP2, PLAAT4, LY6S, MAP3K4-AS1, C17orf113, SMIM31, SERTM2,
MINDY4B, GLYATL1B, TMEM225B, GARIN6, SLC49A3, CPLANE2, OR10AG1, OR2D3, ACTL10, ACTL8, FAM3D, GPR75, SIX6, LAPTM5, RNF17, FOLR1, KLRC3, SLC6A1, CARD18, RAB41, PTPRC, LTBP2, CP, MTMR11, CLDN22,
CCR8, GJD4, TLR8, CD79A, ANXA13, C3orf80, DSG1, LCAT, SLC5A9, UBQLNL, SLC13A5, SLC13A2, SLC25A34, SLC25A31, ALDH3A2, GRK7, THTPA, BTNL2, NIM1K, KCNK3, TBX1, KRT17, PMP2, GP1BB, TYR,
KLHL10, TMEM132D, MSMP, GNA15, DPRX, CXCR6, CTSS, KCNN4, VWA7, TPPP2, HRCT1, KLK11, ARL13A, FGR, CAGE1, FLRT3, IL36R, FAM222A, WFDC1, GOLGA6D, SLC6A17, NPFFR1, HKDC1, SLC6A13, CFAP126,
FAM135B, TM4SF19, ANGPTL3, GOLGA8Q, ADAM20, HTR4, CHRM4, ALPP, TMEM156, MMP1, RNF148, HHIPL2, GCNT3, PPY, PUM1, APOL5, GALNT15, CHAD, MMP10, LY6G6C, EOMES, TMIGD3, LPO, ANKRD33, NPY2R,
AOC1, OXER1, TRPM5, DNAH7, PSORS1C1, EPX, PLGLB1, ZNF835, DNAH8, WDR93, PAIP2, GTF3C5, SNX14, CREG2, DNAAF2, RGL4, GLS, ZNF654, RNF41, MMP24, GNL3L, ROMO1, GM2A, GLT8D1, SNX2,
C3orf18, ZIC2, BTK, SLC38A12, KCTD14, CEP15, SLC16A6, PLA2G4C, NSUN3, LTAP1, SPSB2, KCNMA1, RAD21L1, ZDHHC11B, HMGCLL1, C1QTNF6, TMEM161A, PRKAA1, UNC13A, DDTL, COQ8A, FASTKD5, SLC48A1, PLAU, TNN,
CTC1, RPA4, DIAPH1, MTPN, YJU2B, KRABD2, YWHAH, EIF6, PHF13, BARX1, HTR6, LBP, DNAH1, LGR6, MAPK15, NTF4, SLC7A14, DPM1, TSSK6, PHB2, RARG, STYX, PAPPA2, REV1, TTC21B,
AARD, CALCB, ZNF565, ADAMTSL3, SIL1, SPA17, FLYWCH1, RAB6B, CDC50B, SMG5, WDPCP, CFAP410, SLC7A1, MYO18A

Decreased expression (110):
- SPINK9 (serine peptidase inhibitor Kazal type 9)
- PCDHA5 (protocadherin alpha 5)
- OAZ3 (ornithine decarboxylase antizyme 3)
- LOC105378220
- FXYD3 (FXYD domain containing ion transport regulator 3)
- ZNF572 (zinc finger protein 572)
- NFE2 (nuclear factor, erythroid 2)
- ZBBX (zinc finger B-box domain containing)
- PARP15 (poly(ADP-ribose) polymerase family member 15)
- MAPK8IP2 (mitogen-activated protein kinase 8 interacting protein 2)
- IGFBP7 (insulin like growth factor binding protein 7)
- GFAP (glial fibrillary acidic protein)
- PKD1 (polycystin 1, transient receptor potential channel interacting)
- CMTM2 (CKLF like MARVEL transmembrane domain containing 2)
- VAX2 (ventral anterior homeobox 2)
- STING1 (stimulator of interferon response cGAMP interactor 1)
- APBB1IP (amyloid beta precursor protein binding family B member 1 interacting protein)
- GRIN2C (glutamate ionotropic receptor NMDA type subunit 2C)
- MBLAC1 (metallo-beta-lactamase domain containing 1)
- OR52A5 (olfactory receptor family 52 subfamily A member 5)
- MTTP (microsomal triglyceride transfer protein)
- OCA2 (OCA2 melanosomal transmembrane protein)
- ADGRE5 (adhesion G protein-coupled receptor E5)
- XKR9 (XK related 9)
- NBPF8 (NBPF member 8)
- MID2 (midline 2)
- ZNF446 (zinc finger protein 446)
- DRC10 (dynein regulatory complex subunit 10)
- SYCP1 (synaptonemal complex protein 1)
- TEX12 (testis expressed 12)
- FPR1 (formyl peptide receptor 1)
- GANAB (glucosidase II alpha subunit)
- GPX2 (glutathione peroxidase 2)
- DYNC2I1 (dynein 2 intermediate chain 1)
- CYREN (cell cycle regulator of NHEJ)
- RSF1 (remodeling and spacing factor 1)
- HSPB8 (heat shock protein family B (small) member 8)
- LDAH (lipid droplet associated hydrolase)
- NCAPG2 (non-SMC condensin II complex subunit G2)
- RNF32 (ring finger protein 32)
- ECEL1 (endothelin converting enzyme like 1)
- LRIG3 (leucine rich repeats and immunoglobulin like domains 3)
- NMRAL1 (NmrA like redox sensor 1)
- ARHGAP35 (Rho GTPase activating protein 35)
- NPC2 (NPC intracellular cholesterol transporter 2)
- NBPF20 (NBPF member 20)
- TAF2 (TATA-box binding protein associated factor 2)
- TCP11L1 (t-complex 11 like 1)
- PP2D1 (protein phosphatase 2C like domain containing 1)
- SEMG1 (semenogelin 1)
- NR1D1 (nuclear receptor subfamily 1 group D member 1)
- TMEM81 (transmembrane protein 81)
- FCGBP (Fc gamma binding protein)
- MARCHF8 (membrane associated ring-CH-type finger 8)
- ZNF532 (zinc finger protein 532)
- ADORA1 (adenosine A1 receptor)
- ZNG1F (Zn regulated GTPase metalloprotein activator 1F)
- CD38 (CD38 molecule)
- NOXO1 (NADPH oxidase organizer 1)
- ADGRD2 (adhesion G protein-coupled receptor D2)
- TM2D1 (TM2 domain containing 1)
- PHF19 (PHD finger protein 19)
- IGSF3 (immunoglobulin superfamily member 3)
- TMEM61 (transmembrane protein 61)
- SERPINI1 (serpin family I member 1)
- SBNO2 (strawberry notch homolog 2)
- OVOL2 (ovo like zinc finger 2)
- AURKC (aurora kinase C)
- CDH9 (cadherin 9)
- TMEM44 (transmembrane protein 44)
- REST (RE1 silencing transcription factor)
- RPS27A (ribosomal protein S27a)
- FAM133A (family with sequence similarity 133 member A)
- DUSP2 (dual specificity phosphatase 2)
- TM6SF1 (transmembrane 6 superfamily member 1)
- ZIC1 (Zic family zinc finger 1)
- PLPPR4 (phospholipid phosphatase related 4)
- AP5S1 (adaptor related protein complex 5 subunit sigma 1)
- PROK2 (prokineticin 2)
- FAM110D (family with sequence similarity 110 member D)
- RHBG (Rh family B glycoprotein)
- PNMT (phenylethanolamine N-methyltransferase)
- TMEM74 (transmembrane protein 74)
- MCM7 (minichromosome maintenance complex component 7)
- SUOX (sulfite oxidase)
- PLEKHF1 (pleckstrin homology and FYVE domain containing 1)
- HNRNPAB (heterogeneous nuclear ribonucleoprotein A/B)
- USP18 (ubiquitin specific peptidase 18)
- SRGAP2 (SLIT-ROBO Rho GTPase activating protein 2)
- SMAD7 (SMAD family member 7)
- CHST9 (carbohydrate sulfotransferase 9)
- DSN1 (DSN1 component of MIS12 kinetochore complex)
- FGFBP3 (fibroblast growth factor binding protein 3)
- NDUFB1 (NADH:ubiquinone oxidoreductase subunit B1)
- SH3BP5L (SH3 binding domain protein 5 like)
- KDM8 (lysine demethylase 8 (putative))
- CHCHD1 (coiled-coil-helix-coiled-coil-helix domain containing 1)
- CCDC184 (coiled-coil domain containing 184)
- ARSD (arylsulfatase D)
- EIF5 (eukaryotic translation initiation factor 5)
- ANKRA2 (ankyrin repeat family A member 2)
- GTSE1 (G2 and S-phase expressed 1)
- FBXO5 (F-box protein 5)
- UTP3 (UTP3 small subunit processome component)
- TTC21A (tetratricopeptide repeat domain 21A)
- CEP78 (centrosomal protein 78)
- AZU1 (azurocidin 1)
- PPP1R12C (protein phosphatase 1 regulatory subunit 12C)
- PRIM2 (DNA primase subunit 2)
- CEBPD (CCAAT enhancer binding protein delta)
